# BRD-K58028568

Organism: Homo sapiens
Source: Harmonizome dataset LINCS L1000 CMAP Chemical Perturbation Consensus Signatures
Set type: small molecule perturbation
Association: gene-small molecule associations by differential expression of gene following small molecule perturbation
Measurement: gene expression by L1000 assay

Increased expression (320):
RPS23, RPS10, TNFAIP1, RPL7A, RPS18, RPL41, RPL27A, TET3, POGK, PIP4K2B, EHBP1, ZNF106, TYRO3, TSPYL4, IQGAP1, MBTPS1, DOCK2, LMO1, TRAPPC10, UNC119B, DST, RPLP0, PBX2P1, TGM2, RPL23A,
GPR107, MYL7, SSH1, MDN1, UBE3B, MAPK14, ACLY, RPL31, RAB3GAP2, TDP1, CHST3, ATP2B4, CDK5R1, CFL1, RPS24, GBP1, DVL3, PITRM1, ST6GAL1, PDIA5, ABI2, USP6NL, SEC63, ATP2A2, AP3B1,
FAM222B, NOX5, TBC1D1, MACROH2A2, PAIP2B, GPATCH8, RPL32, AARS1, RPL39, SLC26A2, MYO7A, ITPKB, RPL9, MDFIC, PLXNA3, MYL10, TAC3, ATF7IP2, NF1, SF3B4, GIGYF2, NAP1L3, SLC7A6, EPB41L4B, CAPN7,
MYH10, TULP4, MAN2A1, HSP90AB1, EXOC2, R3HDM1, PJA1, USP7, ALDH18A1, MYO1D, BRPF1, LTA, WNT10B, SLC9D1, CTRL, CCL22, DTX3, FAM20B, KDELR3, CLCN1, CYB561, ITSN1, HLA-DQB2, GTF3C4, NOS2,
CAMKMT, NFKBIL1, NKX2-1, DUSP3, SLC18A2, BBS1, LRP8, RASSF2, RAB35, STX2, RPL4, SEC14L1, GRB10, MC1R, ITFG1, RPS15, UPF1, MZB1, FKRP, WDR48, TMEM164, MSL3, TCP11L1, HEG1, NOTCH3,
ENPP2, ATAT1, ELK1, KHSRP, MTHFSD, NIN, TBKBP1, OLFML3, MAN1A2, CYLD, GALNT10, MACF1, ATAD2B, TMEM43, UNC13B, PEX19, MELTF, RTF1, FNDC3B, YIF1B, CDV3, PURA, CTSZ, ZDHHC6, ARID3A,
SENP3, BCL2L2, DARS2, AFG2B, RPS4X, DCBLD2, PAPPA, KCNAB3, BACE1, PRRC2B, EXTL2, ABCA6, TATDN2, TNPO2, FAM168B, RABGAP1, PLTP, HLA-DOA, TCF3, COL4A2, RNF8, TCEA2, RBM34, WDR1, RPS14,
DDAH2, INS, ASAP2, MBL1P, STAT6, AASS, NOLC1, TMPRSS15, TPR, APLP1, HERC1, SYNE2, PTCRA, TBCE, DOCK1, SLC43A1, MTOR, FLOT1, SLC18A3, RSU1, SPHK2, ALDH6A1, SYNE3, LTB, PIAS3,
SIK2, SYNJ2, USP24, RPL21, IGFALS, CASR, CES1, TADA2A, LIMK1, ZKSCAN3, ENTREP3, ALDH3B1, SNHG14, CAMSAP1, ZBTB7B, ZNF609, IVNS1ABP, NKTR, PCDHA5, ELOA, TUT4, KDM2A, CSDE1, PTPN21, CDS2,
TRIM16, CELP, SPTAN1, ICAM3, RPL30, RANBP2, TRAK1, FBXW2, PSTPIP2, AHCTF1, INTS3, SART3, OPRK1, ASCC3, PRB3, VPS52, TAF6L, UBL3, BTAF1, KCNQ1DN, COBLL1, TNNC1, DENND4B, PBX3, METTL13,
ZNF197, MLEC, DDR1, DPP3, RAPGEFL1, SOX2, BYSL, NPR3, ECPAS, SOCS1, TP63, CDKN2B, BEX3, CALY, ASXL1, PALMD, MS4A2, GDPD2, DDX24, SEM1, KLC2, CDX2, AGAP1, APBB3, AVEN,
KCNK5, LCP1, RXRA, ROBO3, MBIP, MIEF1, FBXW11, ILRUN, VIL1, JPT2, RPAP1, OBSL1, GBP2, NMRK1, NDUFS2, CTNNA1, TRAF3, LMO3, PLCB2, SEPTIN8, DOLK, MAPRE1, CRTC1, PLXNA1, OR7A10,
TTC3, SVIL, LINC01963, CTIF, IHH, ZBED4, CENPO, ZNF672, UBR5, PLAA, FEZ2, PTPN14, TOMM20, WWC2, ZZEF1, ZC3H13, SCMH1, PAFAH1B1, GLI1, MYOZ1

Decreased expression (369):
NME1, FAM76A, MMP27, TMEM50A, LINC00588, TCP10L, GRM7, FAABTP, TAS2R13, IFNA14, AIPL1, PYCR1, SLC5A4, GRM6, FRMPD4, CCDC30, GRM5, GRIA3, ABI3BP, CFAP69, ZNF205-AS1, PYHIN1, CBX8, CCR8, TSPAN5,
MC2R, PPP1R9A, VEZT, TECTA, ST8SIA3, SLC25A6, COL8A2, CLCN5, POLR1D, KRT31, ZMAT5, MFSD11, LGALS13, H1-0, ZNF226, SCN1A, WRNIP1, LGALS3, TMCO1, KRABD4, MATCAP2, CENPX, ZBTB44, SDC1, TRIM9,
H2AC25, ARPC1B, CNKSR2, PROCR, NME6, OR7E24, TSPAN9, SNRPA1, NPY2R, CA1, UQCR10, ZNHIT1, MAGEB2, GDF15, PRKG1, WSB1, KCNE4, FBXO4, CHD2, PPFIBP1, EYA1, BTBD18, SCGB1D1, GPR6, OGFOD3,
TRMU, B3GALT5, SNRPN, KLHL28, POLR2J4, NFYC, FAM186A, ZNF440, LATS1, SMIM14, IFNA1, TRPC6, EXPH5, KLHL29, ZNF362, DUSP21, PRPS1L1, CRYBB2P1, ETNK1, BTG4, NPBWR2, P3H4, SCIN, MBTD1, LDLRAD4,
IFNA5, FGF20, VDAC3, PAX4, LRRC37A3, AMELX, SYTL2, ZNF701, ASIC1, CTAGE11P, CBX3, N4BP2L2, EGLN3, NMU, CFAP68, SLC25A30, IFNA4, LY6E, ZFP30, ELOVL1, TMEM51, INPP5B, STC2, NBEA, HRK,
UNC5C, GAGE1, ENOX1, KIRREL1, POP7, CXCL5, ZNF3, SLC35F6, ZNF280B, FBXW12, IL1A, IFNA10, KCNA1, TRAPPC3, PAFAH2, LRRC49, ZFP2, TMBIM4, PCLO, CACNB2, TEAD1, ANO3, GABRA2, MAGOHB, TMEM106C,
MRPL12, TK1, GPS1, CNTN5, RAB40B, PATJ, ECI1, CSN3, GRM1, HSD17B7, VPS11, NDUFA9, RELN, GRM3, EIF5A2, TUBB4A, ATP5MG, SP4, HMMR, AK5, NEB, ASPSCR1, HFE, SLC4A8, CUL5,
ARFGAP3, HS3ST3B1, PRR14L, RACGAP1, DCLK2, SLITRK2, EXO5, DDX4, OXLD1, PRR13, CENPU, CCZ1B, CXCL3, SEC61G, BTN1A1, CYP2U1, ZNF345, TSKS, ADAMTS3, DNMT3L, TYMS, PROX1, EN2, STAG3L4, P4HB,
KCNJ10, CTSL, PPIE, PSMA4, SPTLC3, KRTAP2-4, EBNA1BP2, NARF, DNAJC28, H3-3B, PYROXD1, ATOX1, H2AX, CT55, SUB1, BBS10, CDS1, C1orf174, SORCS3, PRIM1, SEPHS2, MRPL40, GPR18, ADGRV1, ADAMTS6,
NPIPB3, TLR8, TAOK1, MSTN, POM121L9P, TULP3, KLHL22, KRIT1, LPAR1, ORC5, F2RL3, CTAGE1, GABRA6, GHR, KRAS, MRPS15, GUSBP3, ERI2, LACTB2, LINC00652, LSAMP, ARHGAP21, SFI1, ANKMY2, SNRPD3,
KCNK7, MMP20, MCM5, GOLGA6A, CPNE1, RSRC1, GSS, CRB1, TUBB6, YARS2, PPP2R3C, INCENP, PHC3, GSC2, MCM6, BBS4, IL37, EOLA2-DT, ISLR, RAB8A, MDH2, FAM204A, BICDL1, EPPIN, PDCD6,
ATP5F1E, TRPC3, PPT1, HNRNPH1, TMEM106B, TIPRL, ZNF623, ACSL6, AKR7A2, MPG, TKTL1, ZNF160, CEMIP, POM121L2, GTF2H3, PDGFRL, H4C1, YPEL1, DHRS2, NLGN1, ZIC4, CDR1, ZNF221, PLSCR2, GSTT1,
POLR1B, NUP42, PPEF2, DCAF4, PPEF1, SHOX2, KCNJ3, PLCB1, CRLF2, NUP43, PEG10, S1PR5, DPM3, CTDSPL, ZP2, NRIP3, OPHN1, SRD5A3, MC5R, FOXN2, KLRD1, UBXN6, PTK6, GP6, CDC34,
IRX4, GPR19, NDUFB11, SKP2, PKD1L1-AS1, ORMDL2, POLR2J, SEC14L3, TMEM63A, ZNF44, JHY, CLGN, CROCCP3, TSPO2, GPR17, BUD31, SSR2, DYM, SEC14L1P1, CNIH4, PPCS, ATG14, FLCN, TPD52L2, ORC4,
CSN1S1, ZNF721, OSR2, ROR2, GRM4, STMN1, CDH7, MAGIX, HAUS7, FAM90A1, DGKG, PTGS2, FGF4, GYPC, OR2B2, CDH10, BLZF1, SYNDIG1, IRF2
